Gene set: Haematoxylin-Pentaacetate
Species: Homo sapiens
Database: Enrichr library LINCS L1000 Chem Pert Consensus Sigs
Set type: genes differentially expressed after treatment with a drug or compound
Resource: https://maayanlab.cloud/sigcom-lincs/#/Download

Up-regulated or higher (248):
PDIA3, SRI, EIF1AY, RAD23B, HMGCS2, UGT2B17, EFEMP1, UGT2A3, PTCH1, MLC1, F2RL1, VAPA, MAGEA3, MT1H, BGN, ALB, HNMT, SERPINB5, CXCL5, GPX2, EDN3, CCDC68, CP, LAPTM4B, TGFBR3,
TYMS, SLC26A2, ADAMDEC1, RAB29, NES, SUB1, HOMER3, EIF4G1, TLR4, EXT1, COL3A1, SI, CHMP3, COTL1, SLC4A4, LACTB2, RNF128, GLDC, LGALS4, HSP90AA1, APOBEC3B, GCH1, MT1F, PBK, APOH,
PRSS3, FNDC3B, MCTP1, APOB, ITIH2, PBLD, CDCA4, EN1, ADAT1, TPD52, TRIM14, ARFGEF1, MYOF, ADGRE1, FCGBP, HNRNPD, CDA, CLTB, OLFML2B, B4GALT5, GALNT1, LRRFIP1, DIABLO, CRABP1, KLF9,
FTH1, TM4SF4, DNAJA3, TOX, RUNX3, ADD3, SUV39H1, SDC4, WWP2, IGFBP1, FZD10, COL2A1, IKBKE, ATP9A, CXCL14, RRS1, EPB41L4B, NCOA2, PLAC8, FABP7, MTCL1, SYNM, PTP4A2, KRT23, ACKR3,
MEP1A, SLC39A14, EIF6, KIF20A, PROM1, ARPC5L, MT1X, TDO2, CPQ, NAT1, ERLIN2, ORM1, ABHD3, ASAP2, MUC13, TMEM14A, GRIA1, MT1HL1, CALB1, BCAT1, PCSK1, GGH, RCAN2, NTRK2, PTP4A1,
P2RX4, MCTP2, MELK, ADH1C, LOXL2, LMO4, AQP8, CREB1, SCRG1, SNAI2, HMGCS1, CLGN, FABP1, S100P, KDM5D, SOWAHC, ITGAV, TRPS1, PLPBP, PNMA2, GLIPR1, MANSC1, CEACAM1, APOC3, PBX3,
SPINK1, TBC1D31, PLAAT4, TM4SF5, SUPV3L1, SLC26A3, TACC1, MAN1C1, DLK1, UGT2B15, MAGEA12, HSPA5, CFH, SOCS2, SMARCA1, ERAP1, SIX2, PPP4R1, UBR7, FRAT2, TM4SF20, MSH2, TBC1D16, FSD1, C2CD5,
TYRP1, IL32, ARHGEF40, MTTP, GRIA2, CXCL6, CSRP1, MFAP2, ARPP19, GOLM1, TM4SF1, SCUBE2, BICC1, CNOT7, MT1E, CCNA2, COL6A2, JMJD6, NLRP2, AK4, MICAL2, ZIC1, HEPH, ZNF91, CFB,
STK39, PDE1A, TXNDC9, NEK4, GC, PTGER4, BRD4, C1RL, VNN1, CLC, CPS1, LAMA4, GPATCH8, GIPC2, MARCKS, AKR1B10, MAGEA6, SCGN, SAP30, CARD10, CRP, WDR7, HAL, AKR7A2, SMAP1,
PTPRN2, DNAJB1, FNBP1, ARL14, RFK, MT2A, HSD17B2, GPRC5B, TOB1, SULT1C2, MT1G, IQGAP2, PWP1, BST2, SPAG6, FBN1, PLCE1, COL6A1, XCL1, SAMSN1, NFASC, CDH17, TFRC

Down-regulated or lower (244):
PXMP2, STUB1, RIT1, SFTPC, FOS, ABCA3, CREG1, LAMP3, HLA-DPA1, IRX5, LSM5, S100A8, PCCA, ZNF185, G0S2, NR4A2, ID4, FLRT3, HLA-DQA1, TM7SF2, NPR1, PRSS8, NOTCH3, PIGP, GAS6,
KRT14, CCL2, PTN, CHI3L1, SKAP2, MEF2C, TBC1D9, SLC35E2B, LPAR6, LDOC1, ATP8A1, COG7, HCK, PCP4, TUT4, RNH1, MBOAT7, BEX1, SIDT1, RGS2, AP1S2, OLFM1, IFI27, EDEM1, FGG,
LGALS3, SLC19A2, ASNS, MLPH, GNAI1, MYO1B, GP1BB, NR0B1, LAP3, CIAO3, ST6GALNAC2, TIMP3, RNF167, PAN2, VLDLR, VAMP1, S100A4, GNAS, TFF1, FIS1, OPN3, CLDN3, KRT15, PTK2, CCL18,
FHL1, CADM1, SYT1, PKP4, PRDX2, MBNL2, SLC48A1, RDH11, SCNN1A, LAPTM5, CEACAM6, ST3GAL6, ARHGAP29, ACOT9, AREG, RGCC, WASF1, TCL1A, MAPKAPK5, GJA1, NRGN, RNF43, BLVRB, CALCA, RPL10,
BLNK, CRYAB, GLUL, PPP1R16B, PIN1, SLC1A5, VSNL1, WDR6, HACD1, GNG7, ATP6V1D, CD200, DNTT, CDC42EP4, TACSTD2, THAP11, HOOK2, ZFP36L1, BANK1, NRDC, ZBTB38, CAPN3, KLHL2, SCYL3, CCN1,
FAAH, FASN, ELP5, ASXL2, AMOTL2, PKD2, MSMB, NKX2-1, NEBL, TUBB6, ADAMTS1, GTPBP8, HLA-DOB, IRF8, HSPB8, ADGRF5, SLC35G2, DYRK3, KRT5, SLC6A15, ABHD11, MYH10, NEU1, NPIPB3, KDM6A,
CYP4B1, VEGFD, SFTPA2, VAT1, FILIP1L, NME4, SFTPB, KCNN2, SRPX, CX3CL1, VAV3, BCL11A, SERPINF1, S100A9, HS3ST1, SCGB2A2, RGS4, QPCT, NPC2, AQP1, NMB, GSTP1, PTPRE, CANX, COMT,
ESR1, STC1, IFI16, RDX, MTF2, CD1C, EMP2, HBB, GALNT11, VEGFA, GPX1, MPP1, TFPI2, CDK19, PLEKHJ1, SGK1, ECM1, IRF9, FBXL5, S100A12, SLC34A2, CES1, ALCAM, SEMA3C, CD36,
FMO2, EGR3, GPNMB, TNS1, NSDHL, CLDND1, MPG, THBD, AGR2, TSPAN13, TSPAN1, DKK1, MALL, SCGB2A1, TCN1, GMPR, KCNJ8, TCTA, SLC6A14, WFDC2, LY86, LILRA4, TXNIP, UBL5, CTSH,
PTPN13, CHRDL1, OGDH, GPX3, CCNG1, CLCA2, ADRB2, PPIC, POU2AF1, MKNK2, TFPT, RRAGD, SFTPD, ACLY, ZBED2, CAMK1, YPEL5, ORC1, GRB7
